PIR
Homo sapiens, Harmonizome dataset LINCS L1000 CMAP CRISPR Knockout Consensus Signatures

pirin (iron-binding nuclear protein). This gene encodes a member of the cupin superfamily. The encoded protein is an Fe(II)-containing nuclear protein expressed in all tissues of the body and concentrated within dot-like subnuclear structures. Interactions with nuclear factor I/CCAAT box transcription factor as well as B cell lymphoma 3-encoded oncoprotein suggest the encoded protein may act as a transcriptional cofactor and be involved in the regulation of DNA transcription and replication. Alternatively spliced transcript variants have been described. [provided by RefSeq, Jul 2008] (NCBI Entrez Gene Database, 8544)

Link: https://ncbi.nlm.nih.gov/gene/8544
Set type: gene perturbation
Association: gene-gene associations by differential expression of gene A following perturbation of gene B
Measurement: gene expression by L1000 assay

Increased expression (249):
RPS4Y1 DHCR24 MYH11 CD9 MEF2C SLPI SC5D PCNA MAGEA3 TBL1X ZBTB18 TACSTD2 DHRS2 AKR1C2 NR2F1 GATA2 ANPEP GPC3 CTNNAL1 MET BTBD3 CYP4B1 KRT18 NBPF10 SFTPA2
SFTPB DLK1 TFF3 NR2F2 LMNB1 HSPA1A SCGB1A1 NCAPD3 CES1 TMT1A KIF20A CP S100A4 EIF4G1 BCL6 RHOBTB3 HMGCS1 RDX AKR1C1 SORL1 NOTCH2 WFDC2 RPA3 IARS2 NKX3-1
LIMCH1 SLIT2 MYBPC1 MTUS1 C4BPA ICMT SCD SFTPC MPZL2 ACAD8 PPARG S100A11 HP INSIG1 SQLE THAP11 YWHAB SLC19A2 EML4 EML3 PLPP2 HACD3 DEPDC1 PRC1 CCL18
KRT17 PNN SOX4 C3 SPTSSA CDK5R1 SIRT3 EPHX1 SRSF1 GTF2I BRD2 CD55 USP13 PCLAF NASP SLC6A6 SERPINF1 LSM5 SLN MGP ALOX5 DPAGT1 DAPK1 C4BPB TGFBR2
ZCCHC14 WWC3 STEAP1 SH3BP4 MB BCAT2 AUTS2 AK1 MFHAS1 CNPY3 LRIG1 SKP2 OLFM1 CCNL2 SLC35E2B NPM3 ARID4A TSPAN8 VTCN1 ABCD3 SAA4 HNRNPA2B1 ENC1 KIF14 TNNC1
IL6ST UTRN GGCT RERE CRLF1 MECOM SLC39A6 AHSG PSRC1 PURA KDM5D RYR1 BPIFA1 DLAT CYP2B6 PBK MCCC2 SERPINA7 CCL21 RELN SUN1 GNMT ZNF589 HNRNPR ACACA
MPPED2 UCP2 OSMR CALCA FUCA1 SERPING1 EXOSC10 CGA KRT19 HSPE1 UGT2B28 MRPS30 AKAP1 GLUL SORD ABCC4 PDIA4 LYN SLBP HGSNAT TGM2 H2AX CMTM6 NDRG2 DCPH1
DNMT1 NUCKS1 APOC1 HYOU1 IQGAP2 ALDH1A2 SMYD2 GALNT2 FGG CCNA2 SOBP GABRE MAVS TACC3 FMO3 GREB1 CCT6A SCD5 ELOVL5 MMP2 TNNI2 MAML1 ZW10 COL6A3 NIT1
CD302 DAZAP1 PGD TMEM243 RELB PHF10 ESYT1 RAD23B CSRP3 TSPO SRD5A1 ENTREP1 DPYSL3 ZBTB16 RPS6KA3 HMGN3 DGKD ATAD2 ATP7A ARID1A SNX5 CTR9 IPO9 ARL6IP5 MYL1
CCNF MBOAT7 FBXO21 HMGCS2 FADS1 MACROD1 STEAP3 ZFP36L1 OPN3 NFIC EPCAM SPRY1 AVL9 MARCO TUT4 LMAN1 NSD2 RAD51C NSMF NNT UBE2E3 CEP55 RPS6KA5 PACSIN3

Decreased expression (250):
IFI27, CXCL14, XIC, GJA1, PDZK1IP1, REG1A, TUBB2A, MEN1, PRUNE2, CA2, ISG20, ATF3, HSPA2, SCG5, PCSK1N, JCHAIN, CRYAB, RCAN1, S100A7, SPOCK1, CXCL11, IFIT1, GRB7, CRABP2, GREM1,
ADA, AHNAK2, PCK1, H2AC6, GALC, DNAJB9, CEP15, MMP1, MFAP5, MDK, FKBP11, CXCL5, TUFT1, CD69, EAF2, CGRRF1, DNAJC12, SDC1, TUBA1A, SERPINI1, AOC1, OAT, ECM1, RSAD2, INHBA,
IL1A, BEX1, SULT1C2, PI3, CXCL10, DDIT3, SLC6A8, ACE2, KRT81, ZFP36L2, BCL2A1, YPEL5, TP53I3, S100P, ROBO1, PBLD, ADM, S100A9, IL1B, S100A8, REG1B, BAMBI, CHGB, SELE, SRGN,
TNFRSF17, PROM1, INAVA, THBS1, CHGA, CALML5, IFI6, GPR137B, CDCA4, IL13RA2, CA12, IL15, PDGFRA, RHCG, INSM1, KRT14, REG3A, RIOK3, PTHLH, PCSK1, SLC1A1, STOM, CD40, ACOX2, CEACAM7,
H1-2, EMX2, MME, OLFM4, STK10, CAMK2N1, JUNB, CRABP1, QDPR, USP18, MT1G, IER2, ISG15, MX1, MMP3, MMP10, GATM, PLOD2, PPP1R3C, LCN2, SRC, IFIT3, ADAMDEC1, CLTB, CXCL1,
HBD, DIPK1A, CSTA, C1orf54, BIRC3, GPC4, LEFTY1, NPIPB3, DNAJC6, IGFBP6, BBOX1, POLDIP2, EPB41L3, TM4SF20, BLNK, RUBCNL, IFI44L, IER3, DPEP1, IGLL1, BPGM, SEZ6L2, SLC2A5, GSTP1, HERC5,
FEZ1, APLP1, NFIL3, UPP1, KCNJ16, CSRP2, PAPSS2, PCOLCE2, CTSG, PLAU, RAP1B, NME4, WARS1, MAP1LC3B, MAPKAPK2, MMP9, SLC3A1, CXCL3, UCHL1, SGCG, CLCA2, COL17A1, MZB1, LCK, GSDMB,
TFF1, PRR13, MUC2, GDF15, LXN, CYP24A1, IFITM1, APOBEC3A, NEBL, TUBB2B, HBB, CLCA1, SLC7A5, KLF10, RFNG, CXCL6, GBA3, HSPA13, PLVAP, PYCARD, GSDME, MT1X, IFT20, ARMCX1, PTEN,
PPP1R15A, RNF128, IFIH1, ADAT1, TSNAX, IVNS1ABP, QPCT, MEOX2, MT2A, EPYC, CRCT1, OSER1, SLC12A1, SPATS2, ACAA2, RBM34, UBE2L6, PLEK, PLAT, BPHL, ALDOB, COG7, CKAP4, ZEB1, RHOC,
PIP5K1B, STK32B, ZNF267, ID3, KAT2B, TBC1D31, LGALS4, TENT5C, RGS1, TCEAL2, TFEC, CCL5, PDCD4, BTG1, ENPEP, TPM2, SERPINB2, LAGE3, CORO1C, ARL14, NVL, PIM1, IFI44, SST, COX7A2L
